# MRPL4

Organism: Homo sapiens
Source: Harmonizome dataset CM4AI KOLF21J CRISPRi Gene Perturbation Atlas
Set type: gene perturbation
Association: gene-gene perturbation associations by differential expression of gene A following perturbation of gene B
Measurement: gene expression by RNA-seq

mitochondrial ribosomal protein L4. Mammalian mitochondrial ribosomal proteins are encoded by nuclear genes and help in protein synthesis within the mitochondrion. Mitochondrial ribosomes (mitoribosomes) consist of a small 28S subunit and a large 39S subunit. They have an estimated 75% protein to rRNA composition compared to prokaryotic ribosomes, where this ratio is reversed. Another difference between mammalian mitoribosomes and prokaryotic ribosomes is that the latter contain a 5S rRNA. Among different species, the proteins comprising the mitoribosome differ greatly in sequence, and sometimes in biochemical properties, which prevents easy recognition by sequence homology. This gene encodes a 39S subunit protein. Sequence analysis identified alternatively spliced variants that encode different protein isoforms. [provided by RefSeq, Jul 2008] (NCBI Entrez Gene Database, 51073)

Increased expression (250):
BTC, ASB12, OPRL1, CIITA, CC2D2B, ADAD2, PECAM1, GADL1, CAMK1D, OR1L6, SPNS2, SULT1A2, APOA2, MTTP, CRB1, TINAGL1, PCDHB6, GPR151, OR2B6, OR2B2, PGBDF, CASP4, RASA4B, TKTL1, OR51L1,
ZNF324, FAM181B, TNFSF4, ITIH2, SPAG6, SLC10A4, STAP1, COL25A1, GPR78, MEIG1, NLRP5, CYP7A1, KLLN, MYO16, KCNE4, KCNE1, CLEC5A, ACVRL1, MEIKIN, IFI6, DLL4, GIMD1, BMP5, SLC39A12, ZNF648,
CYP2E1, SPMIP9, ALX4, MYH1, MGAM, CXCL13, SIM1, SPATA31C2, FIMP1, RDH8, HSPA6, HTR3E, OTOF, PCDHGA9, SQOR, DRC5, TEX51, STRIT1, DEFB109B, CFAP276, NFILZ, CPLANE2, GPRASP3, GUCY1A1, TMEM275,
GATA2, CIMIP2B, NXPE1, KLHL31, ACOT1, IZUMO1, ZNF99, KLHL35, MYBPHL, TREM2, ZNF492, ROBO4, NIPA1, UROC1, LRIT3, CSAG3, LTB, NR0B1, CYP4V2, CCR4, ADGRB1, CREB3L3, SLC45A2, DMBX1, C1orf162,
PPBP, AOC1, ERVV-1, MBOAT4, GP1BA, A3GALT2, SCNN1B, EBF4, RSAD2, CLIC5, ZNF703, LRRC32, LRRC36, SPAG11A, DNAJC22, CEACAM16, TCAP, UBXN10, HSD17B6, GABRD, DOC2B, TBPL2, EDN2, NLRC3, SLC6A17,
EMILIN1, MUC17, LMOD2, TRADD, PKDREJ, EVPLL, TRIM55, ERICH6B, SIAH3, DGCR6, CLDN34, PTAR1, AMN, TF, LY96, SLCO2B1, CXCR6, SST, CD248, PADI6, CASQ1, ZNF827, TEX36, CNR2, CYP3A43,
ARR3, WNT4, CNGB1, ANXA1, TMEM215, CDCP2, RP1, EOMES, EIF4E1B, NLRP14, KCNA5, SERPINB2, SERPINB5, NOBOX, SLITRK2, MT1A, FADS6, NAT16, PRAP1, MAGEA10, GPR150, SUN3, SLITRK6, AGBL4, PAGE2B,
MAP3K2, ATP6V1C1, KCNMB1, SYN3, AQP5, EIF4EBP2, RBMS1, SERPINB4, SYMPK, GOSR1, ALDH5A1, FAXC, PSAT1, CALD1, CHST10, EP300, SDK1, HAX1, GREM2, MAU2, LMO7, TMEM163, PRSS53, PKN2, CDK16,
KIAA0232, ADGRV1, SBNO2, EIF4B, FEZ2, ANKRD50, SNX10, PPCS, INAFM2, LRRTM4, KCTD16, NEMF, FIGN, CS, ZC4H2, SEMA6A, MDP1, RPS16, WDR1, LPP, CEP120, SMIM10L2A, EVA1C, PTGIS, NALF1,
ZNF793, RHPN2, ALDH1L2, CTDSPL, NOB1, PIP4P2, RHBDD1, BFSP1, GLTP, TIMM23, DNAL1, NDNF, MTERF4, GABPA, ITPR3, TRIO, SH3YL1, MTHFD2, WASL, FAAP100, NCKAP5, COLGALT2, MSANTD3, SYNGAP1, HIVEP1

Decreased expression (147):
- HNRNPK (heterogeneous nuclear ribonucleoprotein K)
- MLF2 (myeloid leukemia factor 2)
- ABCA9 (ATP binding cassette subfamily A member 9)
- EIF4H (eukaryotic translation initiation factor 4H)
- BORCS8 (BLOC-1 related complex subunit 8)
- GPR137 (G protein-coupled receptor 137)
- REEP1 (receptor accessory protein 1)
- ZNF304 (zinc finger protein 304)
- GGA1 (golgi associated, gamma adaptin ear containing, ARF binding protein 1)
- HMGB1 (high mobility group box 1)
- ADI1 (acireductone dioxygenase 1)
- TGFBR2 (transforming growth factor beta receptor 2)
- PGLYRP1 (peptidoglycan recognition protein 1)
- MEI1 (meiotic double-stranded break formation protein 1)
- RSPO3 (R-spondin 3)
- LINC02560 (long independently transcribed non-coding RNA 2560)
- PARVG (parvin gamma)
- RGPD1 (RANBP2 like and GRIP domain containing 1)
- KCNIP2 (potassium voltage-gated channel interacting protein 2)
- CRX (cone-rod homeobox)
- TTLL9 (tubulin tyrosine ligase like 9)
- LTC4S (leukotriene C4 synthase)
- TAFA3 (TAFA chemokine like family member 3)
- HYPK (huntingtin interacting protein K)
- CYP26A1 (cytochrome P450 family 26 subfamily A member 1)
- SPAAR (small regulatory polypeptide of amino acid response)
- SERPINE3 (serpin family E member 3)
- EXO5 (exonuclease 5)
- ALOX15 (arachidonate 15-lipoxygenase)
- CNTFR (ciliary neurotrophic factor receptor)
- CCDC121 (coiled-coil domain containing 121)
- C1QTNF1 (C1q and TNF related 1)
- MC1R (melanocortin 1 receptor)
- CYP11A1 (cytochrome P450 family 11 subfamily A member 1)
- MRPL4 (mitochondrial ribosomal protein L4)
- CCDC13 (coiled-coil domain containing 13)
- OR2A5 (olfactory receptor family 2 subfamily A member 5)
- TEDC1 (tubulin epsilon and delta complex 1)
- GJA4 (gap junction protein alpha 4)
- SIX1 (SIX homeobox 1)
- TNFRSF13C (TNF receptor superfamily member 13C)
- SLC6A2 (solute carrier family 6 member 2)
- CRIP1 (cysteine rich protein 1)
- CDH26 (cadherin 26)
- TMEM150B (transmembrane protein 150B)
- MFSD6L (major facilitator superfamily domain containing 6 like)
- TNR (tenascin R)
- MMP3 (matrix metallopeptidase 3)
- FGF18 (fibroblast growth factor 18)
- LAIR1 (leukocyte associated immunoglobulin like receptor 1)
- PMFBP1 (polyamine modulated factor 1 binding protein 1)
- SARDH (sarcosine dehydrogenase)
- RNF126 (ring finger protein 126)
- THAP9 (THAP domain containing 9)
- SLC3A1 (solute carrier family 3 member 1)
- RUMY2 (RUMY family member 2)
- TRPC3 (transient receptor potential cation channel subfamily C member 3)
- TEPSIN (TEPSIN adaptor related protein complex 4 accessory protein)
- HSBP1L1 (heat shock factor binding protein 1 like 1)
- PCDHB14 (protocadherin beta 14)
- PPP2R5B (protein phosphatase 2 regulatory subunit B'beta)
- TIMM22 (translocase of inner mitochondrial membrane 22)
- HNRNPR (heterogeneous nuclear ribonucleoprotein R)
- HNRNPA0 (heterogeneous nuclear ribonucleoprotein A0)
- TOB1 (transducer of ERBB2, 1)
- SMC4 (structural maintenance of chromosomes 4)
- CENPV (centromere protein V)
- INTS5 (integrator complex subunit 5)
- GRIA4 (glutamate ionotropic receptor AMPA type subunit 4)
- ATOSA (atos homolog A)
- ZNF626 (zinc finger protein 626)
- ZNF688 (zinc finger protein 688)
- CDC42 (cell division cycle 42)
- IFI27L2 (interferon alpha inducible protein 27 like 2)
- SUSD3 (sushi domain containing 3)
- NDUFA6 (NADH:ubiquinone oxidoreductase subunit A6)
- FNDC4 (fibronectin type III domain containing 4)
- ARL3 (ARF like GTPase 3)
- FUS (FUS DNA/RNA binding protein)
- AHSA1 (activator of HSP90 ATPase activity 1)
- SRSF2 (serine and arginine rich splicing factor 2)
- HJURP (Holliday junction recognition protein)
- LY75 (lymphocyte antigen 75)
- HIKESHI (heat shock protein nuclear import factor hikeshi)
- LYAR (Ly1 antibody reactive)
- PCID2 (PCI domain containing 2)
- WBP11 (WW domain binding protein 11)
- PHLDA3 (pleckstrin homology like domain family A member 3)
- SNCG (synuclein gamma)
- P4HB (prolyl 4-hydroxylase subunit beta)
- HYOU1 (hypoxia up-regulated 1)
- MPHOSPH6 (M-phase phosphoprotein 6)
- GGNBP2 (gametogenetin binding protein 2)
- PITPNM3 (PITPNM family member 3)
- GART (phosphoribosylglycinamide formyltransferase, phosphoribosylglycinamide synthetase, phosphoribosylaminoimidazole synthetase)
- METTL9 (methyltransferase 9, His-X-His N1(pi)-histidine)
- ASMTL (acetylserotonin O-methyltransferase like)
- SPON2 (spondin 2)
- KYNU (kynureninase)
- C1QTNF12 (C1q and TNF related 12)
- NDUFS6 (NADH:ubiquinone oxidoreductase subunit S6)
- GTF3C2 (general transcription factor IIIC subunit 2)
- AMOTL1 (angiomotin like 1)
- BTF3 (basic transcription factor 3)
- PRDX4 (peroxiredoxin 4)
- SPOCK1 (SPARC (osteonectin), cwcv and kazal like domains proteoglycan 1)
- ITM2B (integral membrane protein 2B)
- SUMO4 (small ubiquitin like modifier 4)
- ANKDD1B (ankyrin repeat and death domain containing 1B)
- HERPUD1 (homocysteine inducible ER protein with ubiquitin like domain 1)
- USP35 (ubiquitin specific peptidase 35)
- CARM1 (coactivator associated arginine methyltransferase 1)
- U2AF1 (U2 small nuclear RNA auxiliary factor 1)
- PIERCE2 (piercer of microtubule wall 2)
- THOC6 (THO complex subunit 6)
- SULT1C4 (sulfotransferase family 1C member 4)
- JADE3 (jade family PHD finger 3)
- FAM8A1 (family with sequence similarity 8 member A1)
- ZFP36L2 (ZFP36 like 2 zinc finger CCCH-type)
- ICMT (isoprenylcysteine carboxyl methyltransferase)
- MSMO1 (methylsterol monooxygenase 1)
- ZNF165 (zinc finger protein 165)
- RAB17 (RAB17, member RAS oncogene family)
- VPS8 (VPS8 subunit of CORVET complex)
- ALDOA (aldolase, fructose-bisphosphate A)
- NAGK (N-acetylglucosamine kinase)
- CACNA1G (calcium voltage-gated channel subunit alpha1 G)
- H3-3B (H3.3 histone B)
- TSPYL2 (TSPY like 2)
- PTN (pleiotrophin)
- PLCD3 (phospholipase C delta 3)
- FZD3 (frizzled class receptor 3)
- CLDN10 (claudin 10)
- ADPRHL1 (ADP-ribosylhydrolase like 1)
- SNRPA (small nuclear ribonucleoprotein polypeptide A)
- NUP37 (nucleoporin 37)
- CLSPN (claspin)
- DPYSL2 (dihydropyrimidinase like 2)
- CCNB1 (cyclin B1)
- C17orf75 (chromosome 17 open reading frame 75)
- SIK1 (salt inducible kinase 1)
- EHD2 (EH domain containing 2)
- PIP5KL1 (phosphatidylinositol-4-phosphate 5-kinase like 1)
- PTPMT1 (protein tyrosine phosphatase mitochondrial 1)
- POLR1A (RNA polymerase I subunit A)
- ZWINT (ZW10 interacting kinetochore protein)
- ASF1A (anti-silencing function 1A histone chaperone)
